Type 1 diabetes mellitus C0011854 mouse GSE11 sample 178
Mus musculus, Enrichr library Disease Perturbations from GEO

Study: GSE11
Set type: genes differentially expressed in disease samples or models against controls
Resource: http://www.ncbi.nlm.nih.gov/geo/

Up-regulated or higher (306):
1600014C10Rik, 1600020E01Rik, 1600025M17Rik, 2210419D22Rik, 9030411K21Rik, 9230114K14Rik, 9430038I01Rik, 9630023C09Rik, A630038E17Rik, A830080H07Rik, Aanat, Aars2, Abcb8, Abt1, Acp5, Acss1, Acta2, Ada, Afdn, Ahnak2, AI662501, Akr1b1, Alas1, Ano6, Aox4,
Arhgdib, Arl2bp, Armc10, Arsa, BC025920, BC100451, Bex1, C1qa, C78339, Cactin, Cbx3, Ccl19, Ccm2, Ccnd3, Ccnd3-ps, Ccnl2, Cct2, Cct4, Cct7, Cd2, Cd24a, Cd27, Cd300lg, Cd320, Cd3d,
Cd3g, Cd40, Cd52, Cdkn1a, Cfap119, Cfap300, Chrnb2, Ciart, Cish, Ckmt1, Clec16a, Clec2d, Clec4a1, Clic4, Cmah, Col9a2, Cops9, Ctnna1, Ctps1, Ctsd, Cyb5rl, Cytip, D16Ium30e, D17H6S53E, D930030D11Rik,
Dct, Dctpp1, Ddit4, Desi1, Dhfr, Dhx29, Disp3, Dlk2, Dmwd, Dnajb4, Dusp10, Dusp4, DXErtd11e, Dynll1, Eef1b2, Eef1d, Egfl7, Ehd3, Eif4a2, Emid1, Emp1, Epha2, Ephb4, Erh, Etfrf1,
Evl, Fam204a, Fam20a, Fhip1a, Flad1, Flna, Gabra3, Gh, Gja1, Glo1, Gm15340, Gm15441, Gm6306, Gm7008, Gnb1, Gng4, Got2, Gpr37, Grn, H2az2, Hadha, Havcr2, Hbb-b1, Hdgf, Hes3,
Hnrnpab, Hoxa11, Hsd11b1, Hsd17b8, Hyal1, Hypk, Ifi47, Ifnab, Igk-V28, Il11ra1, Il13, Imp4, Inafm2, Iqgap1, Itga6, Itgb2, Ivl, Jade2, Kazn, Kcnc3, Klrk1, Kremen1, Krt10, Krtap12-22, Lair1,
Laptm5, Lbr, Lck, Lgals9, Lhfpl4, Liat1, Lig1, Lilrb4a, Ly6a, Lyz2, Mapkap1, Mc1r, Mcm7, Megf11, Meis3, Mfsd2a, Mir142hg, Mrm3, Mrpl11, Mrpl52, Mt3, Mta2, Mtcl2, Myb, Mybbp1a,
Mylk3, Myog, Naca, Nbas, Ndufa7, Nfkbia, Nkx2-3, Nlk, Notumos, Npy6r, Nsg2, Nupr1, Odc1, Olfm1, Osbpl5, P3h4, Pan3, Paqr6, Pcmt1, Pcna, Pdc, Pdxk, Pdzk1ip1, Pea15a, Peli3,
Pggt1b, Pira1, Plce1, Plcl2, Plekhg5, Plin5, Plod3, Plpp2, Plxnb1, Pmvk, Ppa2, Ppp1r3b, Prdx4, Prg2, Prh1, Prol1, Prorsd1, Pros1, Proz, Psmb6, Psme2b, Ptma, Rab20, Rac2, Rarg,
Rbbp4, Rbm3, Rbp1, Rcsd1, Reg4, Rnps1, Rph3a, Rpl21, Rpl3, Rpl32-ps1, Rpl34, Rps29, Rtp3, Rusc1, S100a13, S100a8, S100a9, Saa2, Scgb1a1, Scoc, Scyl1, Sec61g, Selp, Sema4a, Set,
Sfr1, Sh3gl1, Shf, Shkbp1, Siah2, Skp1, Slc25a40, Slc2a12, Smco2, Smoc1, Snhg15, Snu13, Xdh, Spata4, Srpk2, Stx2, Syt11, Syt13, Tcl1, Tcp1, Tead2, Tgtp2, Thap4, Thy1, Tkfc,
Tma7, Tmem160, Tmem252, Tmem50a, Tmem59l, Tnfaip2, Tnfaip8l1, Top1, Tra2b, Trav9d-3, Trdc, Tspan17, Tsr3, Tubb3, Txk, Ube3b, Ucp2, Uqcc5, Usp17lc, Vim, Wdfy2, Wnt7b, Wtap, Ywhaz, Zbtb41,
Zfp35, Zfp397, Zfp553, Zfp629, Zfp729a, Znhit1

Down-regulated or lower (294):
Prrt1, Slc6a19, Nr1h2, Zfp790, Lmnb2, Arf1, Bnip2, Hinfp, Ccnb2, Sppl3, Zfr2, Csk, Arhgdia, Slc29a2, E030030F06Rik, Gm10785, Poln, Ube2j1, Aqr, Ubr1, Adgrb1, Emb, Ndufa12, 1500002C15Rik, Rbm22,
Mvb12b, Timp3, H2-Ab1, Snhg6, Myh9, Ly6d, Igh-VX24, Kdf1, Nars1, Trrap, Ctnnb1, Kdelr2, Nabp1, Spock2, S100a16, Dpm3, Gimap4, Gltp, Fam219aos, Krt8, 1700020L05Rik, Cnn3, Fech, Fnip1, Rnf19a,
Rassf5, Exosc4, Trim34a, Tmem14c, Apobec3, C230085N15Rik, Snx6, Tm9sf4, Ly6c2, Esrp1, Phf5a, Adipoq, Ackr5, Mark4, Cdc42ep4, Lage3, Rab6b, Syce2, Ifi27, Ddx19a, Nfkb1, LOC619378, Clptm1, H2ax, Sell,
Arhgap1, Klf2, E2f2, 6430706D22Rik, Tmem254, Krt18, Csn3, Mtch1, Acadl, Mov10, Myzap, Nup210, Anp32e, Tmem165, Zfp398, A630083H20Rik, Ppp2r1a, Pdlim2, LOC665506, Hsd17b10, Med15, Cat, Bcat2, Stk25, Rp9,
Tat, Skic2, Rhno1, Iigp1b, Lilrb4b, 5430406J06Rik, H4c14, Pdia3, Selenok, Bod1, Tns3, Saraf, Sema7a, Borcs5, Mbtd1, Mrps35, Lpxn, Ptprs, Bank1, Chi3l1, Col18a1, Gm525, Gadd45gip1, Frmd8, Rmnd5a,
Lasp1, S100a11, Septin2, Kmt2c, Micu3, Zfp362, Cdk11b, Ifngr1, Oga, Akt1s1, Acp1, Uck2, Nrros, Gak, Cstf2t, Dbp, Reg3g, Slc1a5, Gimap6, Btrc, Selenbp1, Cttnbp2nl, Id2, Hnf1b, Scd1,
Pdk1, Gen1, Igbp1, Lcp1, Irgm2, Ccl21a, Mrps14, Serpina3g, Iqce, Wdhd1, Ifi209, Oasl2, Ctsh, 6330590E21Rik, Plbd1, 6030458C11Rik, Hacl2, Dnajc15, H2-Eb1, Dnajc5, Krtcap2, Aqp7, Igtp, Pacs1, Tysnd1,
Map1lc3b, Epsti1, Isg20l2, Pitx3, Trim12c, Atl2, Smim3, Gramd1a, Ebi3, Rtl3, Gna13, Chchd4, Rpgrip1, Gm11517, Pde9a, Ppp2ca, Pdha1, Tspan13, Itgal, Cd81, Slc6a11, Dhrsx, Actn1, Sema4d, Klhl9,
Mprip, Emc10, 4921524J17Rik, Perp, Ubb, Stmp1, Atp13a1, Sash3, Pou6f1, Slc12a7, Txndc11, F11r, Cxcr4, Mdn1, Dlx6, Mif4gd, Laptm4a, Diablo, Wbp2, Stk4, Bub1b, 2700099C18Rik, Rab7, Cry1, AA408396,
Coro2b, Slc11a1, Rag1, Klc1, Epb41l3, Gm10486, Endou, Rcc2, Gstm5, Gm10129, Bpifa3, Pax1, Cit, Cpne1, Klk1b5, Rgl1, Wdr5, Prps2, Hgsnat, H2-T3, Zmynd11, Ints6, Tmem59, 5930403L14Rik, Fv4,
Haus4, Dcaf4, Agtrap, Bloc1s3, Yy1, Pnp, Armh3, Pigbos1, Gtpbp4, Pls1, Kbtbd11, Nudt1, Epb41l2, Gtf2h4, Gnl1, Cdkn1b, Jph4, Cpt1a, Hey1, Slc44a2, Ptpn12, Inmt, Apbb1ip, Ankrd50, Vps25,
Aqp11, Immt, Mxi1, Sdc3, Copa, Sprr2a1, Fbxl12, Ube2q1, Chd4, Ssbp2, Asb3, Mcm3, Plac8, Rdm1, Ccdc97, Ptpn22, Fam3c, Ypel3, Ssty1
